Gene set: CPC014 NPC 24H-BRD-K25979535-10.0
Species: Homo sapiens
Database: Enrichr library LINCS L1000 Chem Pert
Set type: genes differentially expressed after treatment with a drug or compound
Resource: https://clue.io/

Up-regulated or higher (45):
- ODR4 (odr-4 GPCR localization factor homolog)
- SLC35A1 (solute carrier family 35 member A1)
- ZSCAN12 (zinc finger and SCAN domain containing 12)
- OTOF (otoferlin)
- BABAM2 (BRISC and BRCA1 A complex member 2)
- GATA3 (GATA binding protein 3)
- AKAP13 (A-kinase anchoring protein 13)
- BEST2 (bestrophin 2)
- ADA (adenosine deaminase)
- CENPN (centromere protein N)
- ATG12 (autophagy related 12)
- PDLIM4 (PDZ and LIM domain 4)
- FGFR3 (fibroblast growth factor receptor 3)
- SERPINA6 (serpin family A member 6)
- ATXN7L1 (ataxin 7 like 1)
- ATRX (ATRX chromatin remodeler)
- ETHE1 (ETHE1 persulfide dioxygenase)
- AKIRIN2-AS1
- MVB12B (multivesicular body subunit 12B)
- AKR1A1 (aldo-keto reductase family 1 member A1)
- ADGRB3 (adhesion G protein-coupled receptor B3)
- DUSP7 (dual specificity phosphatase 7)
- DHRS7 (dehydrogenase/reductase 7)
- C5 (complement C5)
- NTRK2 (neurotrophic receptor tyrosine kinase 2)
- P4HA2 (prolyl 4-hydroxylase subunit alpha 2)
- CELF2 (CUGBP Elav-like family member 2)
- CEBPD (CCAAT enhancer binding protein delta)
- CEP104 (centrosomal protein 104)
- B3GALT1 (beta-1,3-galactosyltransferase 1)
- CLINT1 (clathrin interactor 1)
- KCNF1 (potassium voltage-gated channel modifier subfamily F member 1)
- LAMA5 (laminin subunit alpha 5)
- ATP9A (ATPase phospholipid transporting 9A)
- ESRRA (estrogen related receptor alpha)
- CRB1 (crumbs cell polarity complex component 1)
- CA12 (carbonic anhydrase 12)
- DOCK9 (dedicator of cytokinesis 9)
- CASP6 (caspase 6)
- RB1 (RB transcriptional corepressor 1)
- TEX41 (testis expressed 41)
- COCH (cochlin)
- GNPDA1 (glucosamine-6-phosphate deaminase 1)
- CAND1 (cullin associated and neddylation dissociated 1)
- BAZ2A (bromodomain adjacent to zinc finger domain 2A)

Down-regulated or lower (66):
- LSM14A (LSM14A mRNA processing body assembly factor)
- HTR5A (5-hydroxytryptamine receptor 5A)
- CETN1 (centrin 1)
- FKBP14 (FKBP prolyl isomerase 14)
- CDT1 (chromatin licensing and DNA replication factor 1)
- PTPN22 (protein tyrosine phosphatase non-receptor type 22)
- DDX47 (DEAD-box helicase 47)
- PIN1 (peptidylprolyl cis/trans isomerase, NIMA-interacting 1)
- DDX28 (DEAD-box helicase 28)
- FSTL3 (follistatin like 3)
- CHD3 (chromodomain helicase DNA binding protein 3)
- NR3C1 (nuclear receptor subfamily 3 group C member 1)
- CCHCR1 (coiled-coil alpha-helical rod protein 1)
- DBH (dopamine beta-hydroxylase)
- OXA1L (OXA1L mitochondrial inner membrane insertase)
- EPAS1 (endothelial PAS domain protein 1)
- BTF3P11 (basic transcription factor 3 pseudogene 11)
- ZNF329 (zinc finger protein 329)
- LMO4 (LIM domain only 4)
- SNU13 (small nuclear ribonucleoprotein 13)
- AFF1 (ALF transcription elongation factor 1)
- PPIA (peptidylprolyl isomerase A)
- DTX2 (deltex E3 ubiquitin ligase 2)
- CREB3L1 (cAMP responsive element binding protein 3 like 1)
- CLEC1B (C-type lectin domain family 1 member B)
- CORO1A (coronin 1A)
- ATP5MJ (ATP synthase membrane subunit j)
- PCBD1 (pterin-4 alpha-carbinolamine dehydratase 1)
- MTCL1 (microtubule crosslinking factor 1)
- EGFR (epidermal growth factor receptor)
- HMOX1 (heme oxygenase 1)
- AGO1 (argonaute RISC component 1)
- ALDOA (aldolase, fructose-bisphosphate A)
- ABCC1 (ATP binding cassette subfamily C member 1 (ABCC1 blood group))
- NALF2 (NALCN channel auxiliary factor 2)
- MCM3 (minichromosome maintenance complex component 3)
- CCDC81 (coiled-coil domain containing 81)
- LETM1 (leucine zipper and EF-hand containing transmembrane protein 1)
- ASPM (assembly factor for spindle microtubules)
- KLK5 (kallikrein related peptidase 5)
- CD164 (CD164 molecule)
- NTRK2 (neurotrophic receptor tyrosine kinase 2)
- LIN7A (lin-7 cell polarity scaffold A)
- IL27RA (interleukin 27 receptor subunit alpha)
- ATG9A (autophagy related 9A)
- IFI44L (interferon induced protein 44 like)
- MFNG (MFNG O-fucosylpeptide 3-beta-N-acetylglucosaminyltransferase)
- BEX4 (brain expressed X-linked 4)
- ALDH9A1 (aldehyde dehydrogenase 9 family member A1)
- ELK4 (ETS transcription factor ELK4)
- DPM3 (dolichyl-phosphate mannosyltransferase subunit 3, regulatory)
- CEP76 (centrosomal protein 76)
- KLHL20 (kelch like family member 20)
- GMFB (glia maturation factor beta)
- PHKA1 (phosphorylase kinase regulatory subunit alpha 1)
- RERE (arginine-glutamic acid dipeptide repeats)
- BBIP1 (BBSome interacting protein 1)
- BMAL1 (basic helix-loop-helix ARNT like 1)
- FRMPD1 (FERM and PDZ domain containing 1)
- SMC3 (structural maintenance of chromosomes 3)
- COQ6 (coenzyme Q6, monooxygenase)
- CACNA1I (calcium voltage-gated channel subunit alpha1 I)
- H2BC8 (H2B clustered histone 8)
- DPY19L2P2 (DPY19L2 pseudogene 2)
- GGCX (gamma-glutamyl carboxylase)
- JPT2 (Jupiter microtubule associated homolog 2)
